# Vemurafenib_SW 900

Organism: Homo sapiens
Source: Harmonizome dataset Tahoe Therapeutics Tahoe 100M Perturbation Atlas
Set type: drug perturbation
Association: gene-drug perturbation associations by differential expression of gene following drug perturbation
Measurement: gene expression by RNA-seq

Vemurafenib perturbation in SW 900 cell line (Tahoe Therapeutics)

Increased expression (100):
- CXCL8 (C-X-C motif chemokine ligand 8)
- HSPA5 (heat shock protein family A (Hsp70) member 5)
- HIVEP2 (HIVEP zinc finger 2)
- GBE1 (1,4-alpha-glucan branching enzyme 1)
- FAT1 (FAT atypical cadherin 1)
- SUCO (SUN domain containing ossification factor)
- FAM13A (family with sequence similarity 13 member A)
- RICTOR (RPTOR independent companion of MTOR complex 2)
- PLOD2 (procollagen-lysine,2-oxoglutarate 5-dioxygenase 2)
- CRIM1 (cysteine rich transmembrane BMP regulator 1)
- ELL2 (elongation factor for RNA polymerase II 2)
- DNAJC3 (DnaJ heat shock protein family (Hsp40) member C3)
- SOD2 (superoxide dismutase 2)
- HELZ (helicase with zinc finger)
- NPM1 (nucleophosmin 1)
- CTBP2 (C-terminal binding protein 2)
- RNF145 (ring finger protein 145)
- GFPT1 (glutamine--fructose-6-phosphate transaminase 1)
- ERO1B (endoplasmic reticulum oxidoreductase 1 beta)
- DOCK5 (dedicator of cytokinesis 5)
- NDRG1 (N-myc downstream regulated 1)
- SPTBN1 (spectrin beta, non-erythrocytic 1)
- COG5 (component of oligomeric golgi complex 5)
- BTAF1 (B-TFIID TATA-box binding protein associated factor 1)
- LCORL (ligand dependent nuclear receptor corepressor like)
- UBA6 (ubiquitin like modifier activating enzyme 6)
- ANO6 (anoctamin 6)
- TENT2 (terminal nucleotidyltransferase 2)
- ABL2 (ABL proto-oncogene 2, non-receptor tyrosine kinase)
- ZSWIM6 (zinc finger SWIM-type containing 6)
- KDM3A (lysine demethylase 3A)
- PICALM (phosphatidylinositol binding clathrin assembly protein)
- ARRDC3 (arrestin domain containing 3)
- PPP1CB (protein phosphatase 1 catalytic subunit beta)
- LHFPL2 (LHFPL tetraspan subfamily member 2)
- RLF (RLF zinc finger)
- CDC73 (cell division cycle 73)
- COPA (coat protein complex I subunit alpha)
- NUP58 (nucleoporin 58)
- QKI (QKI, KH domain containing RNA binding)
- DHX15 (DEAH-box helicase 15)
- RFX2 (regulatory factor X2)
- FHIP1A (FHF complex subunit HOOK interacting protein 1A)
- CD109 (CD109 molecule)
- EYA1 (EYA transcriptional coactivator and phosphatase 1)
- NUMB (NUMB endocytic adaptor protein)
- WAC (WW domain containing adaptor with coiled-coil)
- GOLGA4 (golgin A4)
- HSPA8 (heat shock protein family A (Hsp70) member 8)
- EREG (epiregulin)
- MTSS1 (MTSS I-BAR domain containing 1)
- PPP3R1 (protein phosphatase 3 regulatory subunit B, alpha)
- NEK7 (NIMA related kinase 7)
- TRA2A (transformer 2 alpha homolog)
- KMT2C (lysine methyltransferase 2C)
- NIPBL (NIPBL cohesin loading factor)
- SEC23A (SEC23 homolog A, COPII component)
- SLTM (SAFB like transcription modulator)
- CLINT1 (clathrin interactor 1)
- MAP3K4 (mitogen-activated protein kinase kinase kinase 4)
- RAB8B (RAB8B, member RAS oncogene family)
- ANKRD28 (ankyrin repeat domain 28)
- USP15 (ubiquitin specific peptidase 15)
- ZCCHC7 (zinc finger CCHC-type containing 7)
- PSME4 (proteasome activator subunit 4)
- SMAD3 (SMAD family member 3)
- ZC3H12C (zinc finger CCCH-type containing 12C)
- NBAS (NBAS subunit of NRZ tethering complex)
- ESYT2 (extended synaptotagmin 2)
- EMP1 (epithelial membrane protein 1)
- GPRC5A (G protein-coupled receptor class C group 5 member A)
- PAPOLA (poly(A) polymerase alpha)
- PPP1R15B (protein phosphatase 1 regulatory subunit 15B)
- SEC24D (SEC24 homolog D, COPII component)
- EGLN1 (egl-9 family hypoxia inducible factor 1)
- ERO1A (endoplasmic reticulum oxidoreductase 1 alpha)
- TFG (trafficking from ER to golgi regulator)
- BIRC3 (baculoviral IAP repeat containing 3)
- TFPI2 (tissue factor pathway inhibitor 2)
- ZC3H11A (zinc finger CCCH-type containing 11A)
- APBB2 (amyloid beta precursor protein binding family B member 2)
- PJA2 (praja ring finger ubiquitin ligase 2)
- UAP1 (UDP-N-acetylglucosamine pyrophosphorylase 1)
- OGA (O-GlcNAcase)
- MMAB (metabolism of cobalamin associated B)
- ZNF292 (zinc finger protein 292)
- PPFIBP1 (PPFIB scaffold protein 1)
- SLAIN2 (SLAIN family member 2)
- CNOT1 (CCR4-NOT transcription complex subunit 1)
- FOXO3 (forkhead box O3)
- KDM5B (lysine demethylase 5B)
- MARCHF6 (membrane associated ring-CH-type finger 6)
- MAP4K4 (mitogen-activated protein kinase kinase kinase kinase 4)
- ELOVL5 (ELOVL fatty acid elongase 5)
- FAM107B (family with sequence similarity 107 member B)
- SRP54 (signal recognition particle 54)
- BNIP3L (BCL2 interacting protein 3 like)
- TMF1 (TATA element modulatory factor 1)
- CSGALNACT2 (chondroitin sulfate N-acetylgalactosaminyltransferase 2)
- ZFC3H1 (zinc finger C3H1-type containing)

Decreased expression (100):
FN1, NRG1, GAPDH, CYP1B1, IFI27, TMSB10, PTMA, FTL, HLA-B, SQSTM1, VCL, S100A6, TMEM156, VIM, HMGA2, B2M, ASPH, SOX4, SYT1, GLIS3, LOC102724023, PLCB1, ZFP36L1, ENO1, ZC3HAV1,
ENO2, MT2A, PLIN2, NRP1, ETV1, KCNQ5, PTGS2, TMSB4X, IFI6, KLHL5, TPT1, PKM, HLA-A, ITGA1, POTEF, NTN4, NUCKS1, PDE4D, EXT1, RPL35A, MAP1B, ZBTB20, CDH11, HSP90AA1, SCD,
TPI1, RNF213, EGR1, ABCA1, STAT1, RPS6, DNAH5, ACTG1, LRMDA, RPL37A, LY6E, ZMYND8, LOC112694756, RPS21, WSB1, TSC22D1, OSMR, PHLDA1, HMGA1, RPLP1, TPM4, RPL31, P4HB, GLUL, LMNA,
RPS27, MBD5, MX2, IFI16, RPS19, NXN, S100A9, IMMP2L, RAD51B, FOXP1, TENM4, CENPF, SFRP1, MKI67, BPTF, EIF2AK2, SFTPA2, AEBP2, PLEKHA5, RAI14, IFITM1, RPS8, CTSD, RACK1, TTC28
